Palmatine (chloride)_NCI-H2347
Homo sapiens, Harmonizome dataset Tahoe Therapeutics Tahoe 100M Perturbation Atlas

Palmatine (chloride) perturbation in NCI-H2347 cell line (Tahoe Therapeutics)

Set type: drug perturbation
Association: gene-drug perturbation associations by differential expression of gene following drug perturbation
Measurement: gene expression by RNA-seq

Increased expression (100):
ITGA2, LAMC2, DCBLD2, SAMD4A, ANXA2, EXT1, TRIO, PLEC, DSPP, LMO7, MYH9, PARP14, INPP4B, AHNAK, LAMB3, NAV2, MACF1, STAT1, MYO5B, RALGPS2, FN1, HNRNPA2B1, ABL2, CTSB, SMAD3,
APLP2, VGLL3, SQSTM1, AKAP13, ERBIN, ELL2, ZSWIM6, BZW1, ASPH, YWHAZ, HSPA8, PGBD5, RASAL2, EFNA5, IGF2BP2, MYO6, PLOD2, CD44, ALCAM, MACC1, SMURF1, ASAP1, SVIL, EGFR, PTK2,
VCL, SPTAN1, TJP1, RAB11FIP1, DSG2, FLNB, ANO6, DYNC1H1, ENO1, TM4SF1, HDAC9, TEAD1, RUNX1, PLEKHA5, SPSB1, MYO10, DST, ST14, TNFRSF21, ATXN1, FHIT, KIAA1217, IQGAP1, KRT19, ITGB1,
PPP1R15A, DAPP1, NR3C2, PLSCR1, FHIP1A, IFI16, NR3C1, OGA, AHNAK2, SGMS2, ABTB2, SEPTIN9, RNF19A, ARHGAP5, HIVEP2, LAMC1, DDX60, SPTBN1, SEC31A, PATJ, CNKSR3, FAM107B, MICAL3, MYO1E, DTNA

Decreased expression (100):
TMSB10, FTL, PTMA, HSP90B1, RPL35A, NDRG1, PABPC1, RPS19, HSPA5, EIF1, RPS6, RPS23, GAPDH, POTEF, RPLP2, RPLP1, RPL8, RPL34, KMT2E, RNF145, GOLGA4, S100A6, RPL32, RPL23, ISG15,
ACTG1, SLC38A1, RPS14, RPS13, GARS1, RBM25, SOX4, RACK1, GNAS, RPS29, RPS8, ZFP36L1, S100A10, RBPJ, TSC22D2, RPL31, FAM13A, ARID4B, RPL5, TMSB4X, IFI27, DSTN, RPS25, LY6E, RPL37A,
RPS3, PPDPF, HSPB1, VIM, TOP1, TMEM165, RPL28, COXFA4L3, RPL15, RPS21, BHLHE40, NPEPPS, MATR3, RPS17, STRN3, FTH1, ENO2, TFG, SREK1, RPS24, LIMCH1, MDK, NUCKS1, RPL36A, HMGA1,
TPT1, CTSD, RPL9, RPS27, WASF2, RPS16, UPP1, VEGFA, UQCRB, MAP4K5, PRRC2C, RPS12, PIK3C2A, IFITM3, TOP2A, SCD, CCNL1, EEF2, PFN1, RPS10, RPL17-C18orf32, RPS5, RPL19, RPS15, MXD1
